Gene list: Goserelin (acetate)_COLO 205
Species: Homo sapiens
Database: Harmonizome dataset Tahoe Therapeutics Tahoe 100M Perturbation Atlas
Description: Goserelin (acetate) perturbation in COLO 205 cell line (Tahoe Therapeutics)
Set type: drug perturbation
Association: gene-drug perturbation associations by differential expression of gene following drug perturbation
Measurement: gene expression by RNA-seq

Increased expression (100):
- LMO7 (LIM domain 7)
- SMAD3 (SMAD family member 3)
- AKAP13 (A-kinase anchoring protein 13)
- DNAJC15 (DnaJ heat shock protein family (Hsp40) member C15)
- EFNB2 (ephrin B2)
- B4GALT5 (beta-1,4-galactosyltransferase 5)
- SPTBN1 (spectrin beta, non-erythrocytic 1)
- HNRNPA2B1 (heterogeneous nuclear ribonucleoprotein A2/B1)
- AREG (amphiregulin)
- ITGA2 (integrin subunit alpha 2)
- SIPA1L2 (signal induced proliferation associated 1 like 2)
- DST (dystonin)
- CYP3A5 (cytochrome P450 family 3 subfamily A member 5)
- STK24 (serine/threonine kinase 24)
- IFNGR1 (interferon gamma receptor 1)
- LRCH1 (leucine rich repeats and calponin homology domain containing 1)
- MYH9 (myosin heavy chain 9)
- MACC1 (MET transcriptional regulator MACC1)
- C6orf132 (chromosome 6 open reading frame 132)
- ASPH (aspartate beta-hydroxylase)
- VMP1 (vacuole membrane protein 1)
- YAP1 (Yes1 associated transcriptional regulator)
- BCL2L1 (BCL2 like 1)
- SHB (SH2 domain containing adaptor protein B)
- MYO1E (myosin IE)
- TNFRSF21 (TNF receptor superfamily member 21)
- NFAT5 (nuclear factor of activated T cells 5)
- DSPP (dentin sialophosphoprotein)
- LUC7L3 (LUC7 like 3 pre-mRNA splicing factor)
- TJP1 (tight junction protein 1)
- CTNNA1 (catenin alpha 1)
- CTNNB1 (catenin beta 1)
- VCL (vinculin)
- DNAJC3 (DnaJ heat shock protein family (Hsp40) member C3)
- SPRED1 (sprouty related EVH1 domain containing 1)
- RFFL (ring finger and FYVE like domain containing E3 ubiquitin protein ligase)
- DSCAM (DS cell adhesion molecule)
- FZR1 (fizzy and cell division cycle 20 related 1)
- SLK (STE20 like kinase)
- NRIP1 (nuclear receptor interacting protein 1)
- MYO5B (myosin VB)
- NPM1 (nucleophosmin 1)
- MAN1A1 (mannosidase alpha class 1A member 1)
- ADAM10 (ADAM metallopeptidase domain 10)
- PRSS22 (serine protease 22)
- RBM26 (RNA binding motif protein 26)
- APLP2 (amyloid beta precursor like protein 2)
- DUSP16 (dual specificity phosphatase 16)
- HIVEP2 (HIVEP zinc finger 2)
- RPS3 (ribosomal protein S3)
- PDZD8 (PDZ domain containing 8)
- ARHGAP5 (Rho GTPase activating protein 5)
- CUL3 (cullin 3)
- HSP90AA1 (heat shock protein 90 alpha family class A member 1)
- KTN1 (kinectin 1)
- LAMB3 (laminin subunit beta 3)
- ETV6 (ETS variant transcription factor 6)
- KYNU (kynureninase)
- BCLAF1 (BCL2 associated transcription factor 1)
- CTNND1 (catenin delta 1)
- TXNRD1 (thioredoxin reductase 1)
- DIAPH1 (diaphanous related formin 1)
- EFNA5 (ephrin A5)
- MLPH (melanophilin)
- MACF1 (microtubule actin crosslinking factor 1)
- FAT1 (FAT atypical cadherin 1)
- RAPGEF2 (Rap guanine nucleotide exchange factor 2)
- GOLGB1 (golgin B1)
- HNRNPU (heterogeneous nuclear ribonucleoprotein U)
- HKDC1 (hexokinase domain containing 1)
- PRELID2 (PRELI domain containing 2)
- SEPTIN9 (septin 9)
- EIF3A (eukaryotic translation initiation factor 3 subunit A)
- PPP1R15A (protein phosphatase 1 regulatory subunit 15A)
- BICRAL (BICRA like chromatin remodeling complex associated protein)
- SMYD3 (SET and MYND domain containing 3)
- YBX3 (Y-box binding protein 3)
- AKAP11 (A-kinase anchoring protein 11)
- ARGLU1 (arginine and glutamate rich 1)
- EIF5B (eukaryotic translation initiation factor 5B)
- ITPRID2 (ITPR interacting domain containing 2)
- HSPA8 (heat shock protein family A (Hsp70) member 8)
- PRRC2C (proline rich coiled-coil 2C)
- LHFPL2 (LHFPL tetraspan subfamily member 2)
- TOX3 (TOX high mobility group box family member 3)
- DIP2B (DIP2 acetate--CoA ligase B (putative))
- RND3 (Rho family GTPase 3)
- WWOX (WW domain containing oxidoreductase)
- AKAP12 (A-kinase anchoring protein 12)
- GPRC5A (G protein-coupled receptor class C group 5 member A)
- LRRC1 (leucine rich repeat containing 1)
- ZC3H13 (zinc finger CCCH-type containing 13)
- PITPNC1 (phosphatidylinositol transfer protein cytoplasmic 1)
- MYL6 (myosin light chain 6)
- MAP4K4 (mitogen-activated protein kinase kinase kinase kinase 4)
- DCBLD2 (discoidin, CUB and LCCL domain containing 2)
- ANKRD12 (ankyrin repeat domain 12)
- CORO1C (coronin 1C)
- DOCK5 (dedicator of cytokinesis 5)
- TPR (translocated promoter region, nuclear basket protein)

Decreased expression (100):
- GAPDH (glyceraldehyde-3-phosphate dehydrogenase)
- LYZ (lysozyme)
- EGR1 (early growth response 1)
- EPSTI1 (epithelial stromal interaction 1)
- TPT1 (tumor protein, translationally-controlled 1)
- PKM (pyruvate kinase M1/2)
- MBNL2 (muscleblind like splicing regulator 2)
- ZMYND8 (zinc finger MYND-type containing 8)
- HLA-B (major histocompatibility complex, class I, B)
- TXNIP (thioredoxin interacting protein)
- GMDS (GDP-mannose 4,6-dehydratase)
- NPSR1 (neuropeptide S receptor 1)
- ARHGAP26 (Rho GTPase activating protein 26)
- NDRG1 (N-myc downstream regulated 1)
- CHST11 (carbohydrate sulfotransferase 11)
- INTS6 (integrator complex subunit 6)
- P4HB (prolyl 4-hydroxylase subunit beta)
- FTH1 (ferritin heavy chain 1)
- MUC20 (mucin 20, cell surface associated)
- SCD (stearoyl-CoA desaturase)
- HLA-E (major histocompatibility complex, class I, E)
- RIGI (RNA sensor RIG-I)
- RNF213 (ring finger protein 213)
- MX1 (MX dynamin like GTPase 1)
- PARP14 (poly(ADP-ribose) polymerase family member 14)
- PLA2G2A (phospholipase A2 group IIA)
- FOS (Fos proto-oncogene, AP-1 transcription factor subunit)
- PLSCR2 (phospholipid scramblase 2)
- N4BP2L2 (NEDD4 binding protein 2 like 2)
- ERO1A (endoplasmic reticulum oxidoreductase 1 alpha)
- AHI1 (Abelson helper integration site 1)
- SQSTM1 (sequestosome 1)
- HLA-C (major histocompatibility complex, class I, C)
- RHOBTB3 (Rho related BTB domain containing 3)
- TSHZ2 (teashirt zinc finger homeobox 2)
- PRKCA (protein kinase C alpha)
- PLSCR1 (phospholipid scramblase 1)
- LOC112694756 (uncharaterized LOC112694756)
- TRIO (trio Rho guanine nucleotide exchange factor)
- STS (steroid sulfatase)
- MAML2 (mastermind like transcriptional coactivator 2)
- STAT1 (signal transducer and activator of transcription 1)
- NEDD9 (neural precursor cell expressed, developmentally down-regulated 9)
- ZKSCAN1 (zinc finger with KRAB and SCAN domains 1)
- UBC (ubiquitin C)
- PERP (p53 apoptosis effector related to PMP22)
- HSP90B1 (heat shock protein 90 beta family member 1)
- WDR45B (WD repeat domain 45B)
- EGLN3 (egl-9 family hypoxia inducible factor 3)
- XAF1 (XIAP associated factor 1)
- SPDYA (speedy/RINGO cell cycle regulator family member A)
- DDX60 (DExD/H-box helicase 60)
- NT5C3A (5'-nucleotidase, cytosolic IIIA)
- VDAC1 (voltage dependent anion channel 1)
- IGFBP3 (insulin like growth factor binding protein 3)
- RBCK1 (RANBP2-type and C3HC4-type zinc finger containing 1)
- HMGCS1 (3-hydroxy-3-methylglutaryl-CoA synthase 1)
- PABPC1 (poly(A) binding protein cytoplasmic 1)
- SP100 (SP100 nuclear body protein)
- SNTB1 (syntrophin beta 1)
- ATP1B1 (ATPase Na+/K+ transporting subunit beta 1)
- RSAD2 (radical S-adenosyl methionine domain containing 2)
- S100A6 (S100 calcium binding protein A6)
- IRF1 (interferon regulatory factor 1)
- DDX60L (DExD/H-box 60 like)
- CBFA2T2 (CBFA2/RUNX1 partner transcriptional co-repressor 2)
- ARF1 (ARF GTPase 1)
- RAB7A (RAB7A, member RAS oncogene family)
- ANXA2 (annexin A2)
- MXD1 (MAX dimerization protein 1)
- ZNF609 (zinc finger protein 609)
- POLR2A (RNA polymerase II subunit A)
- GFPT1 (glutamine--fructose-6-phosphate transaminase 1)
- CMIP (c-Maf inducing protein)
- ARIH1 (ariadne RBR E3 ubiquitin protein ligase 1)
- NR6A1 (nuclear receptor subfamily 6 group A member 1)
- SERINC5 (serine incorporator 5)
- TNS4 (tensin 4)
- UFM1 (ubiquitin fold modifier 1)
- MORF4L2 (mortality factor 4 like 2)
- P4HA1 (prolyl 4-hydroxylase subunit alpha 1)
- HLA-A (major histocompatibility complex, class I, A)
- SREBF2 (sterol regulatory element binding transcription factor 2)
- PDIA3 (protein disulfide isomerase family A member 3)
- B2M (beta-2-microglobulin)
- SCARB1 (scavenger receptor class B member 1)
- ABLIM1 (actin binding LIM protein 1)
- H1-0 (H1.0 linker histone)
- ARHGEF38 (Rho guanine nucleotide exchange factor 38)
- PPARGC1A (PPARG coactivator 1 alpha)
- OAS2 (2'-5'-oligoadenylate synthetase 2)
- PCK1 (phosphoenolpyruvate carboxykinase 1)
- FDPS (farnesyl diphosphate synthase)
- ATP2C2 (ATPase secretory pathway Ca2+ transporting 2)
- TFRC (transferrin receptor)
- SSH2 (slingshot protein phosphatase 2)
- WASF2 (WASP family member 2)
- NF1 (neurofibromin 1)
- CTSD (cathepsin D)
- RPLP1 (ribosomal protein lateral stalk subunit P1)
